Stabilin-1 Sirna Transfected Monocytes GSE63807 1
Homo sapiens, Enrichr library RNAseq Automatic GEO Signatures Human

Study: GSE63807
Set type: genes differentially expressed between conditions of a GEO RNA-seq study

Up-regulated or higher (250):
USP16, AC012314.6, ABCG1, RIOX2, KIAA1143, S100P, RAMP1, ESCO1, RP11-187C18.3, PYROXD1, RCN2, NDUFA5, RSPH4A, AL513122.2, NDUFC2-KCTD14, NDUFAF4, CCL20, AL109923.1, ZNF273, METTL23, NPAS2, RP11-529K1.3, COL4A4, FSIP2, AC012314.5,
CH507-9B2.4, RP11-1415C14.3, PDCD2L, NIFK, TEN1, ZNF181, RP11-572P18.1, SLC25A32, AC083899.3, RPS29, RPL7, RP4-706A16.3, PROCR, SHLD3, AKR1B1, IQANK1, CDON, RAB3B, MRPL58, EIF2B2, FCGR3A, TMEM119, CAMK1G, ZFR2, NEURL2,
HSF2, HSPA14, ABRAXAS1, ZNF260, PDE7B, CTSL, SLC71A1, RMDN3, PCDHGA5, ERCC6L2, AL513122.1, ZNF195, UBA6, RP11-831H9.11, LSM8, ERMP1, RAMACL, RPS7, CCDC59, SNRPGP2, SKIL, BMI1, CNIH4, AC012314.2, HMGB1P39,
FSCN1, ABCE1, GNRHR2P1, ZDHHC2, LSM1, TOR3A, EIF3FP3, SAR1B, RPS23, TKTL1, EIF3E, SLC22A4, MCMDC2, SUB1, NUDT15, GNB1, PSMA6, USP14, RPL36A, ICMT, RPL34, C2orf81, C17orf75, PCSK4, RHBDD1,
HERPUD2, CHP2, RP11-641D5.1, HJURP, BTF3L4P2, APOE, TOP1MT, SMURF2, PSMD12, RBMX2, RPL22L1, AMN1, ZHX1-C8orf76, ORAI2, MTPN, NPIPB6, OSM, MAPK13, RUNX2, AL135787.1, ARRDC3, LSM14A, ZNF268, CREM, AP000350.10,
CXCL13, H2AC11, RP11-371E8.4, ZNF765, SPP1, PPBP, RLIG1, SEC24A, LAIR2, B3GNT5, ARMH4, MFSD6, S100A2, RPS27, AC012314.4, ENPP1, TLN1, USP1, RPL35, RPF1, GNA12, SULT1A3, CTA-963H5.5, BZW1P2, USP15,
CYP4F8, DNAJC2, DCAF13, DSG2, MTERF3, TRDMT1, EED, EEIG2, MAOA, RPS3A, AMT, TRMT10C, TMEM41A, AC012314.1, CCT2, NEK7, NDUFAF2, DDX3Y, NEDD8-MDP1, SLC2A5, IL10RB, BTRC, TMEM267, CXCL1, SLC43A1,
SLC35E4, HSPA13, ALCAM, SPTLC1, RPL26, ZNF678, AF165138.7, CLIC4, CACNA1G, GLT8D1, H3P6, FEZ1, RPL39, DEFA1B, AL365273.1, RPS15A, SNRNP27, UBXN2B, SCAMP1, LTBP2, RPL7P1, CADM1, NDC1, SEC24B, CTD-2287O16.1,
GIN1, THG1L, MINAR1, PRR4, HELQ, KCNJ10, WDR43, PEX3, RSL24D1, KCNJ15, HIF1A, RP13-1032I1.10, AC012314.3, ST6GALNAC4, ISCA1P1, MITD1, BCRP2, PPIAP22, PPM1A, ANAPC10, CKS2, PDLIM3, AC138969.4, AICDA, AC010547.9,
TNFSF14, ID2, SYS1-DBNDD2, DRAM1, RPL7P23, RPS17, EFCAB6, PTRHD1, CKLF, SLC25A27, IL6ST, CEP170P1, BLZF1, TDO2, PLAU, YWHAH, RNF32, MYNN, MRPL42, PCDHB16, GPR132, CALCRL, IFT43, PRORSD1P, SQOR

Down-regulated or lower (250):
MYO1E, SREBF2, RP11-287D1.3, SLC9A6, CTC-435M10.3, SNX22, C2orf68, PMPCA, RP11-435I10.4, ADRB2, LSM12P1, GAS7, FARP2, ZNF789, CALD1, AC009060.2, FOXM1, CTD-2207O23.3, BEND2, PKMYT1, RAC1P2, OSBPL10, TMEM164, SCUBE3, MAP3K11,
KDM5C, CDKN2B, URGCP-MRPS24, CTD-2021A8.3, HSPB1, CYP27C1, IL18BP, ARHGAP10, C2CD2L, PTGES2, RTN1, ANKRD45, NID2, FBXO46, L1CAM, FAM133B, RP3-468K18.6, KCNT1, UGT1A1, BMS1P15, LIN28A, GYS1, SCAF1, TOP1, FMC1-LUC7L2,
ZFP2, HSD17B7P2, UHRF1, RP11-552F3.12, ATG9A, HCST, KIF3B, FPGT-TNNI3K, RHEBP2, AC007318.5, ARPC4-TTLL3, ALDH1L2, UBE2SP2, RP11-474G23.1, GATD3, DICER1, RRM2, LDLR, RP11-2C24.9, TET3, ARMCX7P, NFIC, NISCH, ACSF3, ITGB1P1,
ANKHD1, EPHB1, MZB1, SULT1A4, GBA2, THRA, PPP5D1P, ELMO1, SOX7, SPC25, CFAP221, PLCL1, VOPP1, ST8SIA5, RP11-762I7.5, RP11-196G11.1, IHO1, RP11-551L14.4, SLC51A, HLX, DENND1A, DGLUCY, KCNRG, AD000671.6, ITGA11,
RCSD1, PCDH11Y, PUDP, WBP1LP2, IRF2BPL, MAPK8IP1, CARM1, MAP3K3, SAMD11, DTX1, RP11-111H13.1, AHNAK, TMEM169, MRTFA, HCG4P11, SPACA9, DENND4B, EIF4A1P10, SAP25, RPLP0P2, RUMY2, ARHGAP17, MTCL2, RP11-574K11.31, CD1A,
BTBD7, ARPC1A, ARHGAP23, RP11-298I3.5, MAPK12, SLC27A3, TLCD1, CLUH, ARHGAP19, ABHD16A, RP11-512M8.5, NOTCH2NLA, AC093616.4, C2CD2, DDX19A, MTMR4, RP4-669L17.8, AC023283.1, DENND2B, SYNPO2L, CPED1, RGPD5, BSN, AC110926.4, CA6,
TUBA1B, NIPAL1, PRKAB1, GBF1, REEP3, SERPINA10, CSK, SHMT2, NLRP3, RP11-228M15.1, SAG, TMPRSS13, ARL2-SNX15, PISD, C6orf132, LSM14B, TRAK1, TUBAP2, CIITA, SNX29P1, TRPV2, RAP1GAP2, SLC35D2, GSR, KCNJ6,
RPS6KA6, ZRSR2P1, PTPRO, MSTO2P, RP11-603J24.9, MEIOC, RERE, AMDHD1, MAK, RAB11FIP1, RP11-2I17.1, NOD1, PCLAF, RP5-994D16.11, ITGB2, PRMT2IP, STAB1, CTRL, NACA4P, RPSAP36, RP11-515E23.1, MOV10L1, RP11-96O20.4, H2AC18, HOXA1,
IL17RE, ABCA9, CATSPER2P1, NRROS, CORO7-PAM16, ALDH16A1, PLA2G4B, SMAP2, ACSM5, H2BC20P, CES3, LILRB1, LINC01347, CRACD, RDH13, TNRC18, RRBP1, FRG1DP, NAA60, GABRB3, ORC6, CX3CL1, CTD-2623N2.3, RILP, SPDYE6,
SMG1P6, NFIX, TUBA1A, ALPK1, POU2F2, RP11-1280N14.3, ZMYND10, EPN1, FZD1, TMEM255A, DEFA1, RPL32P29, CBFA2T3, EHD2, CTDSPL, AGAP10P, CRX, CTC-493P15.2, HDAC9, RPL23AP47, TSPAN10, CHURC1-FNTB, GTF2H2C_2, TRERF1, CHRM5
